Organism: Homo sapiens
Source: Enrichr library RNAseq Automatic GEO Signatures Human
Set type: genes differentially expressed between conditions of a GEO RNA-seq study

Up-regulated or higher (250):
ABHD11, ACADS, ACSF2, ADAM33, ADCY2, ADCY5, AFMID, AGFG2, ANKRD33B, ANPEP, APBA1, APOD, APOE, AQP1, ASAH1, ATOH8, BACE2, BCAR3, BEX5, BOC, BRAT1, BTC, C1QA, C1QC, C1QTNF7,
C9orf152, CABLES1, CACNA2D2, CACNB1, CAPS, CBX6, CCBE1, CCL14, CCL15-CCL14, CD248, CD63, CD8B, CD99, CD99L2, CEACAM7, CFD, CFP, CHP2, CHPT1, CHRM1, CHRM4, CLEC3B, CLU, CMAHP, CNTFR,
CNTN2, COL23A1, COL8A2, COLEC12, COQ8A, CORO2B, CPED1, CPQ, CRABP1, CTSF, CTSK, CYB561A3, CYBRD1, CYP2J2, CYP39A1, DAP, DCN, DLG2, DPP6, ECRG4, EDN3, EEF2K, ELFN2, EMID1, EMP3,
ENHO, ENPP2, ENPP5, EPHX1, ESPN, F10, F13A1, FAHD2A, FAHD2B, FAHD2CP, FAM117A, FAM174B, FBLN7, FBXL8, FBXO17, FBXO44, FCGRT, FERMT3, FHL1, FHOD3, FIBIN, FREM1, FTH1, FUCA1, FXYD1,
GABARAPL1, GAL3ST4, GAS1, GAS6, GCHFR, GGT7, GJB4, GPC2, GPT, GREM2, GRINA, GRTP1, GSTM2, GYPC, HAND2, HEXA, HMCN2, HSD11B1, HSD17B14, HSPB6, HSPB7, IGFBP4, IL16, IL17RE, IL2RB,
INPP5A, INSYN1, ISLR, ITM2C, JDP2, KAT2A, KCNAB2, KCTD17, KLF15, KRT10-AS1, LAMC3, LDAF1, LGI3, LMO1, LPAR1, LRRN4CL, LSP1, LTBP3, MAL, MAMDC2, MAOA, MAT1A, MFAP4, MFSD12, MLANA,
MMP2, MRGPRF, MXD4, NCF4, NEIL1, NINJ1, NTN1, OTOF, P3H3, PALM, PAMR1, PARVB, PELI2, PHF1, PHYH, PHYHD1, PLAC9, PLOD3, PLP1, PLXNA4, PMP22, POMT1, POU6F1, PPM1J, PPOX,
PRELP, PRODH, PSCA, PTGIS, RAI14, RHOBTB3, RNASE1, RNASE4, RP11-52B19.10, RSPO3, RTN4RL1, RXRG, S100A4, SAPCD1, SCARA3, SCARB1, SCARF2, SCIN, SDC4, SECTM1, SELENBP1, SELENOM, SELENOP, SERPINA5, SFRP2,
SFTPC, SGCE, SHISA4, SLC22A17, SLC27A1, SLC37A1, SLC43A1, SLC45A4, SMO, SNCG, SOD3, SOX10, SOX12, SRPX, STUM, SVEP1, SYNE1, SYT8, TAFA5, TBX18, TCEA2, TCEAL1, TCTN1, TEKT3, TEKTIP1,
TESK1, TGFBI, THBS4, TIMP1, TLE2, TMEM100, TMEM198B, TMEM25, TMOD1, TNFRSF14, TNFRSF18, TNFSF12, TNNI2, TNNT3, TNXB, TRPV6, TSPAN4, TTYH2, TWIST2, TYR, WDR72, WIF1, YBX2, ZNF358, ZSCAN18

Down-regulated or lower (250):
ABCA12 ABCG4 AC096579.13 ACAT2 ACBD3 ACP7 ACTR2 ACTR3 ADAM23 ADGRL2 AFAP1L2 AFTPH AKR1B10 AMD1 AMMECR1 ANK3 ANKRD29 ARAP2 AREG ARFGEF1 ASCC3 ATP6V1D ATP9A B3GNT5 BLZF1
BMP2K BNC1 BNIP3 BZW1 BZW1P2 CASK CDA CDC6 CDH26 CDKN1A CDKN2B CEMIP CKAP4 CLCA2 CLCN3 CNKSR3 CNTNAP2 CPEB4 CPLX3 CSNK1A1 CSTA CTD-2021K4.1 CYP24A1 CYP27C1 DBNL
DDX3X DPF1 DSC1 DSC2 DSG1 DSG3 DYNLT3 EFL1 EHF EIF4E EIF4G2 EIF5 ELL2 EML6 ENAH ENTPD7 EPGN ESRP1 FABP5 FABP5P7 FAM110C FAM162A FBLIM1 FBXO45 FBXW11
FEM1C FFAR2 FSCN1 FUT3 FZD6 GALNT1 GBA1LP GINS3 GJB2 GJB6 GM2A GPCPD1 GPX3 GRAMD1C GRHL1 GSDME HBEGF HECTD1 HIF1A HK2 HMGCR HMGCS1 HOMER3 HOOK1 HPSE
HSPA4 IDH3A IL36G IL36RN IRF7 JMY KALRN KIF2A KLF3 KPNA3 KRT16 KRT16P1 KRT16P3 KRT16P4 KRT17 KRT6A KRT6B KRT6C LAMP5 LIG4 LIPG LNX2 LRATD1 LRP8 MACROH2A1
MAP2K4 MAP7 MAPK14 MAPK6 MARK3 MAST4 MDFI MPZL2 MTPN MXD1 MYO5A NAA50 NEU2 NFKBIZ NLRX1 NOCT NUP50 OASL P2RY1 PALLD PDZD8 PELI1 PEX13 PFKFB4 PGBD5
PGF PGM2 PI3 PIGA PLA2G4D PNLIPRP3 PNP POLR3G PPP1CB PPP2R1B PPP2R2A PPP4R1 PRKCI RAB10 RABIF RASGEF1B RBBP6 RCOR1 RDH16 RHCG RIMS3 RIOK3 RND3 RNF168 RNF6
RPS6KA3 S100A11 S100A16 S100A2 S100A7 S100A8 S100A9 SACK1B SAMD9 SCD SCYL2 SERBP1 SERPINB13 SERPINB3 SIPA1L2 SLAMF7 SLC16A1 SLC16A6 SLC22A23 SLC28A3 SLC39A6 SLC5A1 SLK SMAP1 SMIM14
SPAG9 SPATA6L SPIN4 SPRR1A SPRR1B SPRR2A SPRR2D SPRR2E SPRR2G SPTLC2 SPTY2D1 STAM STARD4 STEAP4 STIL STN1 STRN3 STX17 STX6 SUCO TAB2 TARS1 TCEAL9 TDG TGM1
TJP2 TLK1 TMEM154 TNFSF9 TPBG TRIP12 TRPV3 TTC39A TXNDC5 UBE2F UBQLN1 UBQLN2 USP38 USP6NL VLDLR VRK2 VSNL1 WNT5A XPOT YME1L1 ZFAND6 ZNF561 ZNF662 ZNF770 ZWILCH

Gene set: Hpv-Induced Warts Skin Humans GSE136347 1
Study: GSE136347
